Organism: Homo sapiens
Source: Harmonizome dataset CMAP Signatures of Differentially Expressed Genes for Small Molecules
Set type: small molecule perturbation
Association: gene-small molecule associations by differential expression of gene following small molecule perturbation
Measurement: gene expression by microarray

Increased expression (98):
BTG2, AKT2, CD34, MAP4K1, SLC22A14, FGF1, C1QTNF3, ABCB9, CHRNB2, GSTM5, SLC7A8, LAT2, SMC1A, PIN1P1, MAPRE2, PLK4, SGCD, CD93, SSX3, POU5F1B, FDPS, RASAL2, C8A, PIGR, FLT1,
NYNRIN, A1CF, GAS7, IVL, MED25, DCTN2, ELSPBP1, DENND2A, VGF, DNAAF1, PLCH1, CREBZF, TRPV4, TACR1, ZSCAN2, TLK1, CD3D, ZNF516, WWOX, CYP2A6, GYPC, SLC34A2, PEX26, ESR1, TCF12,
ATXN2L, KIF21B, TRMT44, PALM, ELL2, DHX34, KIR2DL5A, CLEC11A, ZNF74, LOC202181, ATAD5, MORN1, ITGB8, THRB, C1orf54, MEF2C, NME8, LILRB3, FGFR1, BRF1, THOC5, GSK3A, POU2F2, PHLDB1, C11orf16,
GLB1L, SMARCA1, SUPT20H, FBXW4P1, SPOCK3, LDHC, BCL11B, POMT2, VAMP5, TUBA3C, MMP15, GLRX3, CCL27, NPIPB3, RAB40A, CPA4, PTCRA, PGAM2, KHDRBS1, ASAP3, RAB36, KCNMB1, MUC5B

Decreased expression (98):
- ACADS (acyl-CoA dehydrogenase short chain)
- ACVR2B (activin A receptor type 2B)
- ADTRP (androgen dependent TFPI regulating protein)
- ALG12 (ALG12 alpha-1,6-mannosyltransferase)
- AMT (aminomethyltransferase)
- ANKRD36 (ankyrin repeat domain 36)
- ASH1L (ASH1 like histone lysine methyltransferase)
- B3GALT4 (beta-1,3-galactosyltransferase 4)
- B3GNT2 (UDP-GlcNAc:betaGal beta-1,3-N-acetylglucosaminyltransferase 2)
- BAHCC1 (BAH domain and coiled-coil containing 1)
- BATF3 (basic leucine zipper ATF-like transcription factor 3)
- BEND5 (BEN domain containing 5)
- BTC (betacellulin)
- C1orf105 (chromosome 1 open reading frame 105)
- C8ORF60
- CARD8 (caspase recruitment domain family member 8)
- CATSPERZ (catsper channel auxiliary subunit zeta)
- CCNO (cyclin O)
- CCP110 (centriolar coiled-coil protein 110)
- CEMIP (cell migration inducing hyaluronidase 1)
- CFHR2 (complement factor H related 2)
- CHST11 (carbohydrate sulfotransferase 11)
- DDX6 (DEAD-box helicase 6)
- DEF6 (DEF6 guanine nucleotide exchange factor)
- DENND2D (DENN domain containing 2D)
- DNAJB2 (DnaJ heat shock protein family (Hsp40) member B2)
- ERF (ETS2 repressor factor)
- ERMAP (erythroblast membrane associated protein (Scianna blood group))
- FAM186A (family with sequence similarity 186 member A)
- FAT4 (FAT atypical cadherin 4)
- FBRS (fibrosin)
- FBXO40 (F-box protein 40)
- GEMIN8 (gem nuclear organelle associated protein 8)
- GPNMB (glycoprotein nmb)
- GSTCD (glutathione S-transferase C-terminal domain containing)
- H1-3 (H1.3 linker histone, cluster member)
- HDAC11 (histone deacetylase 11)
- HERC6 (HECT and RLD domain containing E3 ubiquitin protein ligase family member 6)
- IFT54 (intraflagellar transport 54)
- IGFLR1 (IGF like family receptor 1)
- IL11RA (interleukin 11 receptor subunit alpha)
- KDM7A (lysine demethylase 7A)
- KIF13B (kinesin family member 13B)
- KLHL4 (kelch like family member 4)
- KLK5 (kallikrein related peptidase 5)
- KRT20 (keratin 20)
- LHPP (phospholysine phosphohistidine inorganic pyrophosphate phosphatase)
- LMCD1 (LIM and cysteine rich domains 1)
- LY96 (lymphocyte antigen 96)
- MAN2C1 (mannosidase alpha class 2C member 1)
- MATCAP2 (microtubule associated tyrosine carboxypeptidase 2)
- MBL1P (mannose binding lectin 1, pseudogene)
- MDM4 (MDM4 regulator of p53)
- MMP2 (matrix metallopeptidase 2)
- MYL9 (myosin light chain 9)
- NDRG4 (NDRG family member 4)
- NME5 (NME/NM23 family member 5)
- NSUN6 (NOP2/Sun RNA methyltransferase 6)
- NUDT2 (nudix hydrolase 2)
- OLFML2B (olfactomedin like 2B)
- PARP3 (poly(ADP-ribose) polymerase family member 3)
- PC (pyruvate carboxylase)
- PDE6B (phosphodiesterase 6B)
- PGPEP1 (pyroglutamyl-peptidase I)
- PLD2 (phospholipase D2)
- PLEKHO1 (pleckstrin homology domain containing O1)
- PTGES2 (prostaglandin E synthase 2)
- PTPN6 (protein tyrosine phosphatase non-receptor type 6)
- RAD54L2 (RAD54 like 2)
- RARS1 (arginyl-tRNA synthetase 1)
- RNF39 (ring finger protein 39)
- RPRM (reprimo, TP53 dependent G2 arrest mediator homolog)
- SAYSD1 (SAYSVFN motif domain containing 1)
- SCARA3 (scavenger receptor class A member 3)
- SEC14L2 (SEC14 like lipid binding 2)
- SEMA3A (semaphorin 3A)
- SH3GL2 (SH3 domain containing GRB2 like 2, endophilin A1)
- SIX3 (SIX homeobox 3)
- SLC25A23 (solute carrier family 25 member 23)
- SLC5A2 (solute carrier family 5 member 2)
- SMARCB1 (SWI/SNF related BAF chromatin remodeling complex subunit B1)
- ST3GAL5 (ST3 beta-galactoside alpha-2,3-sialyltransferase 5)
- STARD5 (StAR related lipid transfer domain containing 5)
- STIM1 (stromal interaction molecule 1)
- TMEM51 (transmembrane protein 51)
- TRAIP (TRAF interacting protein)
- TRPV6 (transient receptor potential cation channel subfamily V member 6)
- TUBA4B (tubulin alpha 4b)
- UNC119 (unc-119 lipid binding chaperone)
- VPS35L (VPS35 endosomal protein sorting factor like)
- WDR4 (WDR4 tRNA N7-guanosine methyltransferase non-catalytic subunit)
- WDR62 (WD repeat domain 62)
- XRCC3 (X-ray repair cross complementing 3)
- ZBTB22 (zinc finger and BTB domain containing 22)
- ZMAT5 (zinc finger matrin-type 5)
- ZNF214 (zinc finger protein 214)
- ZNF268 (zinc finger protein 268)
- ZNF549 (zinc finger protein 549)

Set: protoveratrine A-6618
